Gene list: Ferulic acid_Panc 03.27
Species: Homo sapiens
Database: Harmonizome dataset Tahoe Therapeutics Tahoe 100M Perturbation Atlas
Description: Ferulic acid perturbation in Panc 03.27 cell line (Tahoe Therapeutics)
Set type: drug perturbation
Association: gene-drug perturbation associations by differential expression of gene following drug perturbation
Measurement: gene expression by RNA-seq

Increased expression (100):
- LAMB3 (laminin subunit beta 3)
- VEGFA (vascular endothelial growth factor A)
- KRT18 (keratin 18)
- G0S2 (G0/G1 switch 2)
- MYH9 (myosin heavy chain 9)
- PLEC (plectin)
- BHLHE40 (basic helix-loop-helix family member e40)
- MAP4K4 (mitogen-activated protein kinase kinase kinase kinase 4)
- NDRG1 (N-myc downstream regulated 1)
- MUC4 (mucin 4, cell surface associated)
- LAMC2 (laminin subunit gamma 2)
- TNIP1 (TNFAIP3 interacting protein 1)
- MACF1 (microtubule actin crosslinking factor 1)
- MED15 (mediator complex subunit 15)
- SMAD3 (SMAD family member 3)
- KRT8 (keratin 8)
- TRIO (trio Rho guanine nucleotide exchange factor)
- HNRNPA1 (heterogeneous nuclear ribonucleoprotein A1)
- RPS10 (ribosomal protein S10)
- NAV2 (neuron navigator 2)
- EGR1 (early growth response 1)
- AFDN (afadin, adherens junction formation factor)
- EEF2 (eukaryotic translation elongation factor 2)
- EFHD2 (EF-hand domain family member D2)
- HLA-B (major histocompatibility complex, class I, B)
- ABTB2 (ankyrin repeat and BTB domain containing 2)
- TMSB4X (thymosin beta 4 X-linked)
- NUMA1 (nuclear mitotic apparatus protein 1)
- RACK1 (receptor for activated C kinase 1)
- HUWE1 (HECT, UBA and WWE domain containing E3 ubiquitin protein ligase 1)
- PLAU (plasminogen activator, urokinase)
- MUC16 (mucin 16, cell surface associated)
- FOSL1 (FOS like 1, AP-1 transcription factor subunit)
- SAMD4A (sterile alpha motif domain containing 4A)
- ACTG1 (actin gamma 1)
- ARRDC3 (arrestin domain containing 3)
- RPS3 (ribosomal protein S3)
- LPP (LIM domain containing preferred translocation partner in lipoma)
- RPL37A (ribosomal protein L37a)
- RUNX1 (RUNX family transcription factor 1)
- HNRNPH1 (heterogeneous nuclear ribonucleoprotein H1)
- DDIT4 (DNA damage inducible transcript 4)
- MYO5B (myosin VB)
- FLNB (filamin B)
- PRRC2C (proline rich coiled-coil 2C)
- INHBA (inhibin subunit beta A)
- PPDPF (pancreatic progenitor cell differentiation and proliferation factor)
- B4GALT5 (beta-1,4-galactosyltransferase 5)
- IGFBP3 (insulin like growth factor binding protein 3)
- WSB1 (WD repeat and SOCS box containing 1)
- RPL35A (ribosomal protein L35a)
- PTPRF (protein tyrosine phosphatase receptor type F)
- EEF1A1 (eukaryotic translation elongation factor 1 alpha 1)
- PPARD (peroxisome proliferator activated receptor delta)
- BACE2 (beta-secretase 2)
- ITGA3 (integrin subunit alpha 3)
- RPS12 (ribosomal protein S12)
- RPL3 (ribosomal protein L3)
- RPS8 (ribosomal protein S8)
- DSPP (dentin sialophosphoprotein)
- SEPTIN9 (septin 9)
- RPS19 (ribosomal protein S19)
- SHB (SH2 domain containing adaptor protein B)
- RALY (RALY heterogeneous nuclear ribonucleoprotein)
- PTMA (prothymosin alpha)
- LUC7L3 (LUC7 like 3 pre-mRNA splicing factor)
- RPL38 (ribosomal protein L38)
- BCAR3 (BCAR3 adaptor protein, NSP family member)
- NCOR2 (nuclear receptor corepressor 2)
- KMT2D (lysine methyltransferase 2D)
- MKI67 (marker of proliferation Ki-67)
- FLNA (filamin A)
- NONO (non-POU domain containing octamer binding)
- C3 (complement C3)
- MAL2 (mal, T cell differentiation protein 2)
- DAND5 (DAN domain BMP antagonist family member 5)
- SF3B1 (splicing factor 3b subunit 1)
- BRD2 (bromodomain containing 2)
- JUP (junction plakoglobin)
- SLC2A1 (solute carrier family 2 member 1)
- ACTN1 (actinin alpha 1)
- HPCAL1 (hippocalcin like 1)
- HIVEP3 (HIVEP zinc finger 3)
- NCOA3 (nuclear receptor coactivator 3)
- MAML2 (mastermind like transcriptional coactivator 2)
- ANXA2 (annexin A2)
- ITPR3 (inositol 1,4,5-trisphosphate receptor type 3)
- KDM6A (lysine demethylase 6A)
- PABPC1 (poly(A) binding protein cytoplasmic 1)
- MPRIP (myosin phosphatase Rho interacting protein)
- PRRC2B (proline rich coiled-coil 2B)
- TRA2B (transformer 2 beta homolog)
- CEP250 (centrosomal protein 250)
- MYH14 (myosin heavy chain 14)
- HDAC9 (histone deacetylase 9)
- SPTBN1 (spectrin beta, non-erythrocytic 1)
- AFAP1 (actin filament associated protein 1)
- LRRFIP1 (LRR binding FLII interacting protein 1)
- GRB10 (growth factor receptor bound protein 10)
- EFNB2 (ephrin B2)

Decreased expression (100):
GAPDH, AHNAK, UBC, HSP90AB1, HSPA5, PCBP2, PARP14, LDHA, ERO1A, TPT1, POTEF, HSP90AA1, TOP2A, DSG2, TXNIP, ITGA2, NUCKS1, CTNNA1, CANX, HSP90B1, NPM1, GPRC5A, HMGA1, DEK, VMP1,
TMEM123, ENO1, SMC4, PTGES3, ERC2, ZBTB20, LOC102724023, EMP1, ZSWIM6, VIM, IFI27, EPCAM, RPS27A, RPS24, FAM3C, IFIT3, EFNA5, ARL6IP1, S100A6, FTL, MBNL1, EEF1G, TPM4, BPTF, CENPF,
TAOK1, SLC12A2, COXFA4L3, CTNNB1, TUBA1B, FOS, IFI44, EIF2AK2, IFITM1, EHF, NF1, SPDYA, EZR, OSMR, DIAPH3, CALM2, ZNF207, SLC38A2, THBS1, KDM2A, STAT1, PERP, RPL21, APLP2, ADAM9,
TMSB10, ASPM, PKM, GOLGB1, H3-3B, HNRNPC, TNFRSF21, EIF4A2, SCD, ANKIB1, ATP1B1, PDIA4, RHOA, CCNI, RPL28, RAB11FIP1, PCLO, LRPPRC, CKAP2, TRA2A, CDK12, VDAC1, IQGAP1, BSG, CDC50A
